Set: BRD-K12502280_TG-101348_BT20_24_h_3.33_um
Species: Homo sapiens
Database: Harmonizome dataset LINCS L1000 CMAP Signatures of Differentially Expressed Genes for Small Molecules
Set type: small molecule perturbation
Association: gene-small molecule associations by differential expression of gene following small molecule perturbation
Measurement: gene expression by L1000 assay

Increased expression (27):
- 1060P11.3
- ADGRG2 (adhesion G protein-coupled receptor G2)
- AMDHD2 (amidohydrolase domain containing 2)
- ANXA6 (annexin A6)
- ARG2 (arginase 2)
- CREG1 (cellular repressor of E1A stimulated genes 1)
- CTSH (cathepsin H)
- DAPK1 (death associated protein kinase 1)
- DKK1 (dickkopf Wnt signaling pathway inhibitor 1)
- DSP (desmoplakin)
- ENPP2 (ectonucleotide pyrophosphatase/phosphodiesterase 2)
- H1-2 (H1.2 linker histone, cluster member)
- H2AC6 (H2A clustered histone 6)
- H2BC12 (H2B clustered histone 12)
- H2BC12L (H2B clustered histone 12 like)
- H2BC21 (H2B clustered histone 21)
- H2BC5 (H2B clustered histone 5)
- HLA-DQA1 (major histocompatibility complex, class II, DQ alpha 1)
- MATN2 (matrilin 2)
- NKX3-1 (NK3 homeobox 1)
- PPP3CA (protein phosphatase 3 catalytic subunit alpha)
- SELENOP (selenoprotein P)
- SERPINE2 (serpin family E member 2)
- SERPINI1 (serpin family I member 1)
- SNHG14 (small nucleolar RNA host gene 14)
- STXBP1 (syntaxin binding protein 1)
- TESC (tescalcin)

Decreased expression (30):
ADH1B, ADH1C, AHNAK2, ANXA1, CA2, CAPN1, CIAO3, CTSC, EGFR, G0S2, GBP1, GNG11, GPX3, HBB, HMGA1, HSPA2, LCN2, LXN, MAFF, MGLL, NT5E, PLAC8, PRSS23, RARRES1, SCGB2A1,
SORBS1, SPON1, SPRY2, TMEM158, TPBG
